Organism: Homo sapiens
Source: Enrichr library LINCS L1000 Chem Pert
Set type: genes differentially expressed after treatment with a drug or compound
Resource: https://clue.io/

Up-regulated or higher (35):
- ADD3 (adducin 3)
- AKAP8L (A-kinase anchoring protein 8 like)
- AREG (amphiregulin)
- ASPN (asporin)
- CCL20 (C-C motif chemokine ligand 20)
- CD36 (CD36 molecule (CD36 blood group))
- CFD (complement factor D)
- CXCL8 (C-X-C motif chemokine ligand 8)
- EMP2 (epithelial membrane protein 2)
- FABP4 (fatty acid binding protein 4)
- FBXL12 (F-box and leucine rich repeat protein 12)
- GPX2 (glutathione peroxidase 2)
- HGD (homogentisate 1,2-dioxygenase)
- ID1 (inhibitor of DNA binding 1)
- ID4 (inhibitor of DNA binding 4)
- IGFBP2 (insulin like growth factor binding protein 2)
- IL7R (interleukin 7 receptor)
- LPL (lipoprotein lipase)
- LYZ (lysozyme)
- MDK (midkine)
- MT1M (metallothionein 1M)
- NES (nestin)
- NID1 (nidogen 1)
- OLFM4 (olfactomedin 4)
- PDCD4 (programmed cell death 4)
- PLBD1 (phospholipase B domain containing 1)
- PLEKHB1 (pleckstrin homology domain containing B1)
- PRDX2 (peroxiredoxin 2)
- RCN1 (reticulocalbin 1)
- SERPINA3 (serpin family A member 3)
- SERPINE2 (serpin family E member 2)
- SERPINF1 (serpin family F member 1)
- SORD (sorbitol dehydrogenase)
- SRPX (sushi repeat containing protein X-linked)
- STEAP1 (STEAP family member 1)

Down-regulated or lower (36):
- ADM (adrenomedullin)
- AMIGO2 (adhesion molecule with Ig like domain 2)
- APPBP2 (amyloid beta precursor protein binding protein 2)
- C14orf132 (chromosome 14 open reading frame 132)
- CADM1 (cell adhesion molecule 1)
- CCNF (cyclin F)
- CD9 (CD9 molecule)
- CEBPA (CCAAT enhancer binding protein alpha)
- CITED2 (Cbp/p300 interacting transactivator with ED-rich tail 2)
- CLU (clusterin)
- CRIM1 (cysteine rich transmembrane BMP regulator 1)
- DLK1 (delta like non-canonical Notch ligand 1)
- DUSP4 (dual specificity phosphatase 4)
- FBXO21 (F-box protein 21)
- H1-2 (H1.2 linker histone, cluster member)
- H2BC8 (H2B clustered histone 8)
- IFITM1 (interferon induced transmembrane protein 1)
- IGF2BP3 (insulin like growth factor 2 mRNA binding protein 3)
- JADE2 (jade family PHD finger 2)
- KRT7 (keratin 7)
- LGALS3 (galectin 3)
- LY6E (lymphocyte antigen 6 family member E)
- MAT2A (methionine adenosyltransferase 2A)
- NEK7 (NIMA related kinase 7)
- OLFM1 (olfactomedin 1)
- PHLDA1 (pleckstrin homology like domain family A member 1)
- PKM (pyruvate kinase M1/2)
- RHOB (ras homolog family member B)
- RPP38 (ribonuclease P/MRP subunit p38)
- SCGB2A2 (secretoglobin family 2A member 2)
- SLC1A1 (solute carrier family 1 member 1)
- SLC2A3 (solute carrier family 2 member 3)
- SLC5A3 (solute carrier family 5 member 3)
- SNAP25 (synaptosome associated protein 25)
- TFAP2A (transcription factor AP-2 alpha)
- ZNF217 (zinc finger protein 217)

Gene set: LJP006 MCF7 3H-AT-7519-0.12
